Microarray Highlight Aspects Amniotic GSE49890 1
Homo sapiens, Enrichr library RNAseq Automatic GEO Signatures Human

Study: GSE49890
Set type: genes differentially expressed between conditions of a GEO RNA-seq study

Up-regulated or higher (250):
CHLSN, DYNC2I2, IFT140, RASGRF1, CENPB, MBOAT7, MT1H, ADAM11, SIX5, SLC1A6, ODAM, RHPN2, WNT11, FUT4, EMD, TFAP2B, RAB8B, WDR18, AC090498.1, LEMD1, RPUSD2, H4C4, CHAC1, DIRAS2, IRX1,
ATXN7L3B, TOR4A, PHYHIP, PPFIA3, ZNF777, USP43, CISH, CXorf49, ZHX1-C8orf76, NT5DC2, MINDY2, PEX12, EDN1, LGR6, GADD45G, CRYBG2, SACK1A, RPS6KA2, TRIM62, PIAS4, LTO1, SLC29A3, GCHFR, ALOXE3, CTD-2369P2.12,
CDC42EP5, AL031664.1, XCR1, OXLD1, UNKL, GPSM1, EMILIN2, FBXL14, DAPP1, CSRNP1, KRABD3, RBM15B, L1TD1, CXorf49B, EBF4, SYDE1, RNF26, ZNF628, NIPAL1, ASXL3, MYPOP, MPV17L2, TRMT61A, PPP2CB, HBA2,
KCNH5, KCNQ5, PAXX, RP11-264F23.1, TCAF1P1, PHRF1, HOXA1, SUV39H1, CLDN6, AP5B1, ANKRD33B, CLCF1, AC005943.2, MYCN, GOLT1B, ACAP3, GLRX2, LA16C-431H6.6, TRMT1L, NACAD, FREM2, AC009065.1, LCE3D, CLIC3, RGCC,
RASA1, PRRT4, RAB40B, TAB1, IRX2, ESS2, CDK9, BPIFA1, CD7, AC009133.22, TRIM39, NKX2-1, FBXL19, ZBED4, CDKN1C, KANK4, XAGE2, RAB15, CAMSAP3, ZNF775, PSCA, TNNT3, UBE2C, C15orf62, GPKOW,
ZNF598, RNF19B, LEMD2, IER5, RPL10P1, CDC20, SPRR2G, UPK2, POU3F3, IPO13, KRTAP2-3, PXDC1, IKBKG, MEX3A, KLF16, SCAF1, JPH2, CDH10, PIP4P2, SEMA7A, ZNF296, MEX3D, VASN, TNFRSF12A, TMEM256-PLSCR3,
REXO1, CPTP, IL36RN, CH507-42P11.8, NRBF2, RFNG, PAX6, RAMAC, TREX2, CTXN1, RNASE7, CLDN9, BAIAP3, S100A4, MTMR11, METTL26, VTCN1, HSPA1L, ZNF668, CH507-9B2.1, EPHA2, GLCCI1, VGLL1, NOG, POM121B,
PRSS8, RPL29P19, RECQL5, NAPRT, WNT9A, CNNM4, DUSP12, ADGRB2, RNF31, RIPK4, MN1, GNAZ, PTMAP5, CTDP1, MGLL, P2RY2, H2AX, CDKN2AIP, AC022210.2, SMURF1, DOK7, CDK11A, PAFAH1B3, MIR1915HG, AKT1S1,
LCE3E, PARS2, DUSP8, FTH1P8, SLC16A5, KRT7, RPS2P46, JOSD2, RP11-599B13.6, CBARP, PHETA2, CASTOR1, KLC3, EMP3, WNT2, YDJC, SPINT1, MROH6, ZNF646, MED26, FOXO4, DLX5, TINCR, SGF29, MICALL1,
LMO3, SKA3, SNX8, BTBD6, CAPG, ATOSB, ANXA3, OAZ3, RBM14-RBM4, RTN4R, DNAL4, NAB2, FBXW4, SH2B2, RBM42, FAM110A, AC004556.1, TLE1, DUSP5, RP11-831H9.11, SMTNL2, MANF, C17orf67, ARHGAP40, INAVA

Down-regulated or lower (250):
ABCA9, ABCC6, AC068491.3, ACBD7, ACSF3, ACSS3, ACTA2, ACTR6, ACVRL1, ADAMTS4, ADCY10P1, AL023806.1, ANGPTL2, ANKLE1, ANKRD10, ANKRD19P, AP000347.2, APOA2, ARHGEF15, ARL17A, ARMC10, ASB3, ASRGL1, ATP1A2, ATP7A,
B4GALNT2, BCAS4, BEST1, BGN, BMERB1, BORCS8, C1R, C7orf25, CACNA1B, CCDC169, CCN5, CD180, CD302, CD82, CDK5RAP1, CDRT4, CFI, CHRNA7, CHRNB1, CLCN2, COL15A1, COL1A1, COL1A2, COL3A1, COL8A1,
CPZ, CREB5, CRMP1, CSGALNACT2, CTC-281F24.3, CTD-3092A11.3, CYB5R4, CYP4F11, CYP4V2, CYSLTR1, D2HGDH, DARS2, DCHS1, DGKA, DLEU1, DLGAP3, DNM1, DRC3, EBF1, EGR3, EPHA3, ERMP1, ETFDH, EVL, FAM13C,
FAM180B, FAM25G, FAM78B, FASLG, FBLN1, FBXO15, FGF9, FGFR1, FLT1, FOXI2, FXYD6, GDF7, GDI2P2, GDPD5, GIMAP2, GLIPR1L2, GNRHR2, GOLGA8R, GPR162, GPRC5C, GSG1, HAMP, HEYL, HLA-C, HTRA4,
HYDIN2, HYKK, ICAM4, IL2RG, IL7R, ITGA9, ITGBL1, JAZF1, KASH5, KATNAL1, KBTBD11, KCNJ10, KCNMB1, LCN12, LDLRAD4, LECT2, LEPROTL1, LHFPL5, LIN52, LINC02898, LPAL2, LTBP2, MAPK10, MARCHF3, MATN1,
MCAM, MDGA1, MDP1, METTL2B, MGAT4C, MICAL1, MMS22L, MOK, MORN3, MOSPD2, MTRNR2L5, MVB12B, MYO1F, NICN1, NID1, NLRC3, NMNAT2, NOS1, NPAS3, NUP98, OAS3, ONECUT1, ONECUT3, PARM1, PATE2,
PAX5, PCDH18, PCDHGA5, PCK1, PCSK2, PDE3B, PDGFRB, PDPN, PDZK1P1, PLA2G7, PLXNA4, PODN, POLR1G, POPDC1, PPP1R1C, PRKAR2A, PRRG3, PRXL2A, PTAFR, PTGDS, PTGFRN, PVRIG, PXYLP1, RAC1P2, RAPGEF3,
RCVRN, RHOH, ROMO1, RP1-179P9.3, RP11-153M7.3, RP11-15J10.8, RP11-307A17.2, RP11-33B1.1, RP11-52B19.10, RP11-574E24.3, RP3-393P12.1, RP5-1000K24.2, RPL18AP7, RPS6KL1, RRP1, RUNX3, SCAP, SCD5, SEPTIN4, SEPTIN6, SERF1A, SFI1, SFXN5, SHISAL2A, SIRT3,
SLC16A7, SLC2A5, SLC30A3, SLC35F1, SLC46A1, SLC47A1, SLC4A8, SLC60A2, SMCO4, SNX18P3, SPI1, SPON1, SRGAP3, SRRM4, SSC5D, ST8SIA1, STAG3L2, STAMBPL1, STARD8, STMN2, STRC, SUMF2, SYNJ2, SYT2, SYT5,
TBC1D24, TBC1D3, TBCB, TCF4, TFAP4, THY1, TMEM125, TMEM130, TMEM178B, TMEM209, TMEM213, TMEM78, TNFSF4, TRAPPC3L, TRIM17, TRIM73, WDPCP, WDR12, WDR35, ZFPM2, ZKSCAN3, ZNF169, ZNF347, ZNF493, ZNF665
